Organism: Homo sapiens
Source: Harmonizome dataset LINCS L1000 CMAP Signatures of Differentially Expressed Genes for Small Molecules
Set type: small molecule perturbation
Association: gene-small molecule associations by differential expression of gene following small molecule perturbation
Measurement: gene expression by L1000 assay

Increased expression (75):
TNFAIP3, LPAR6, NR4A2, GPM6B, HSPA1A, SERPINB1, JUN, ABHD4, MXI1, HSPA6, GCLM, ABCC1, TUSC3, HSPA8, IFRD1, CXCL3, KRT6A, AQP1, 1060P11.3, NTRK2, DUSP1, CRYAB, RRAD, CXCL8, HMOX1,
FAM107A, LCN2, FOLR1, LTF, CXCL1, PTGS2, TXNIP, KRT5, S100A2, CXCL2, CLU, IER5, PIR, NRCAM, INHBA, AKR1C1, HLA-DQA1, GCLC, DNAJB9, AKR1B10, DNAJB4, SLC7A11, RCBTB2, THBD, ME1,
PMAIP1, CSRP1, EIF1, DDIT4, HSPH1, PPP1R15A, SFTPC, VCAM1, MAST4, EDN1, JUNB, SFN, DNAJB1, BTG3, FTH1, NQO1, BAG3, IFI27, TXNRD1, ZNF331, CBLB, PTN, SELENBP1, SQSTM1, CDKN1A

Decreased expression (45):
RARRES1, TSPAN8, HSD17B2, CDCA8, IGF2BP3, MLEC, LGALS1, PLK1, CXCL9, RRS1, TCTA, ENC1, USP22, KANK1, MARCKSL1, CRYBG1, FGF13, TOP2A, ARHGAP29, BUB1, SLC5A3, PIK3C2B, SPARC, CCNA2, CENPA,
DUSP4, NRIP1, RGS13, ACSL1, WEE1, CCNF, DPYSL3, NREP, APLP2, FUBP1, ENPP2, DUSP6, B3GNT1, SPATA20, CTSH, MSMB, TLE1, KIF20A, HOXA10, PRKAR2B

Gene list: BRD-A37735495_2-[(chloroacetyl)(4-fluorophenyl)amino]-N-cyclohexyl-2-pyridin-3-ylacetamide_PC3_6.0_h_10.0_um
